Organism: Homo sapiens
Source: Enrichr library RNAseq Automatic GEO Signatures Human
Set type: genes differentially expressed between conditions of a GEO RNA-seq study

Up-regulated or higher (250):
MRC2, PREP, PLD3, ARVCF, MTCL1, MXRA8, CHMP4C, MAFK, ACTN1, COL1A2, LRATD2, CHPF, ANGPTL2, CSRP1, ATP1A2, LEFTY2, IL31RA, DES, CNTFR, RAB4A, OXCT1, PDLIM7, FTL, TMEM43, FLNC,
NEURL1B, TUBB6, KLHDC4, SLC24A4, PTK7, PXN, IGF2, CNN1, MYRF, HSPB1, ORAI2, TPM4, SFRP1, KIRREL1, FHL1, TUBA4A, TNNT2, SLC6A4, TPM2, NPPB, COL12A1, MYL2, SHISA5, APOA1, MMP15,
CREB3L1, GPC1, MYH9, SPARC, KLHL4, SPOCK2, NTN1, CPA4, PROSER3, SYNPO2L, GBE1, A4GALT, MFAP4, SLC25A23, PMEPA1, NEU3, TCAP, MAP2, MFGE8, HSPB7, CYB5R1, GSN, CLIC1, GNG12, RP5-1187M17.10,
DBN1, COL9A1, DPYSL3, PROS1, CYFIP1, CSRNP1, UCK2, MAP4, FBXO2, ARID5A, CNN3, COL5A2, RAB11FIP5, SYNM, S100A10, SLC22A23, SYNPO, KRT80, BEX1, FSCN1, CDH3, SHROOM2, CCSAP, ATP2B4, DAPK3,
ANXA1, COL18A1, LY6E, PFDN1, KIAA1671, RAP1GAP2, ADPRHL1, MAN1C1, GPX3, MFAP2, JUND, AKR1B1, GADD45G, MMP24OS, CAPS2, PIGT, MELTF, CSPG5, SEMA5B, HOOK2, PITPNM1, LRRC8A, RND3, RAI14, TNFRSF12A,
P4HB, CCND1, LARP6, PLCE1, SIK2, PEA15, COL1A1, PDLIM3, HLA-C, EGR1, FGF5, TMSB4X, MN1, HSPB6, RRP12, MCAM, ALDH3A2, UCHL1, PPDPF, LGR4, PCBP4, ORMDL3, KLF10, PLEKHG5, MASP1,
GDF6, FST, CLU, COPE, TAGLN, CREB5, SERPINE1, TIAM2, RRAS, MKNK2, CDC42EP1, LRPAP1, OLFM2, DOCK6, MYO9B, PHF24, RAB31, EIF1B, CSPG4, FOSL2, EMP3, DUSP8, ART5, CCDC34, PDLIM1,
CDKN1A, PACS1, EEF1A2, EIF2AK3, ARSJ, CNTN1, CLDN6, DNAJB5, DDAH2, AGRN, CHLSN, SLITRK4, COL4A4, KRT8, MIF, TNNI3, CDH11, TIMP1, CDKN1C, PPL, LOXL4, ADRA1B, CNOT12, FLNB, IER3,
LOXL2, COL4A1, CRABP2, CKB, HBEGF, CAVIN4, ARRDC4, ADAM19, DACT1, APOE, NRAP, FZD2, ACTA1, ANXA8L1, SETD7, DNAJB2, EYA4, TTC39A, JUN, RAB11FIP1, NPPA, MYH7, ATP5IF1, PIEZO1, ESYT1,
KRT18, ASS1, ATF3, SDC4, FARP1, COLQ, CUX2, ENO3, EPPK1, TRIB1, SLMAP, RHOB, FLRT2, ROGDI, CXCL12, CASQ1, HOPX, ITGA7, PPFIA4, CSRP3, ZNF462, SPEG, AQP1, PRSS23, TNS1

Down-regulated or lower (250):
CILK1 LIMD1 RBFOX2 FBXO32 PHACTR3 MITF CAB39L ATP1B1 TEAD1 CPEB3 GRIA1 PHKB ETV1 CYP51A1 DAB1 MYH8 TRPM7 GFRA1 FRMPD4 PTDSS1 PCDHAC2 HIF3A PDK1 GJA5 FAM81A
ANGPT1 NIPAL1 ADAMTS19 POLQ SPX CRLS1 PDE1C ANTXR2 PYGM PTPRK ABLIM3 NDRG4 TJP2 GGCT KIAA0319 ESR2 TRPC3 SCP2 PBX1 PPP1R1A DYRK2 FSD2 CORIN MCM4 SLC35D1
KATNAL1 GJA1 CTTNBP2 STARD4 NREP PCDH17 NRXN1 TMTC1 GRK5 LYPD6 GDF2 SKP2 BMP7 B3GALT2 SLC4A4 TNFAIP8 TRMT9B MBOAT1 KLHL13 ENOX1 PCDHAC1 PIP5K1B STK26 IRX2 FIGN
RIMKLA CFC1 SLC1A4 DDI2 UNC5D AMPH PTGR3 MYZAP IGSF11 MTCO2P22 TMBIM6 PPP1R3A RYR2 MARCHF11 RRP15 MEF2C IDH3A FGF18 FNIP2 KCNIP2 RP11-553K23.2 LCLAT1 PHACTR1 ELAPOR2 TECRL
MAP3K1 GABRB2 CCDC141 FKBP5 SLC27A6 PPP1R3B KLHL7 CENPI LMO3 VWC2 RP11-705C15.2 PDZD2 PPARA TMEM47 IDH1 LRRCC1 ADAMTSL1 PCARE PAPPA2 ATP1A3 TRNP1 SERPINI1 PRKCH SEMA3A CENPE
EPHA7 PPP1R12B MTRNR2L1 HEY2 ST3GAL1 ZKSCAN2 FBXO40 PCDH20 ATP2A2 FLRT3 EPHA4 GAB1 MKI67 PRR14L ANK3 SMG1P5 PSD3 SNAP91 INTS6L TRDMT1 AMD1 PLAG1 TMEM163 MTUS2 PERP
TOP2A ANO5 ZNF75D FAM217B ADAMTS1 ADD3 NUDT3 CHRM2 TOX ATP2B1 FGD6 SLC25A12 BRINP3 SORCS1 SLF1 SEMA6A TLN2 CKAP2L PRRG3 AGTPBP1 S1PR3 GJA3 OSTN VCAN ARHGAP28
LMOD3 ZNF704 ACACB ARMH4 PTPRD THSD7A MYO1E CLEC2D FREM1 CAMK2A PAIP2B CNTN5 AC006486.9 AC240274.1 PLPPR4 CTD-2207O23.12 DENND1B AC068533.7 MYO9A PLCXD3 PPP2R5A AC013461.1 ASTN2 ASB11 MTRNR2L8
RALGPS2 ADGRG2 KCNA4 ROBO1 LBH FGF10 FASTKD1 SLC8A1 MYH6 TAP1 MCC TMEM135 SPHKAP TMEM65 KCNH7 ARHGAP29 FBXL22 KCNJ5 RNF144A CDK6 LRRN3 HSDL2 NAV3 RXRG TRIM69
SOD2 SEPTIN10 NOD1 GBA2 TSPAN2 STAMBPL1 AKAP1 FER1L6 PARM1 LRRC39 OTOGL CLCN4 EDA NFIL3 STRIP2 ATP1A1 MDH1 CUBN SOBP PDGFD FZD4 A2M RP11-1023L17.1 FGF12 LIN7A

Gene list: Transgenic Tnnt2 Variant Models GSE145042 1
Study: GSE145042
